CPC014 A549 24H-BRD-K07877311-10.0
Homo sapiens, Enrichr library LINCS L1000 Chem Pert

Set type: genes differentially expressed after treatment with a drug or compound
Resource: https://clue.io/

Up-regulated or higher (130):
ABCA5, ABRAXAS2, ADAMTS7, ADAMTS8, ADO, ALDOB, AMACR, ARHGAP33, ARHGAP35, ARID1A, ARIH1, ARSD, ASMTL, ATXN2L, B9D2, BAP1, BMP10, C11orf71, C1orf35, CA4, CACNA1B, CACNG4, CACNG5, CCDC59, CCL25,
CCNB1, CCND2, CCP110, CD163, CD44, CDC40, CDK13, CDKN2A, CEP72, CHRD, CLDN15, CLN8, COCH, COPZ2, CPN2, CRISP1, CST8, CTBP2, CXCR3, CYP51A1, DCTD, DDX42, DGCR8, DHRS12, DMWD,
DNAAF2, DR1, DYRK2, ECH1, EHD2, EI24, ELAC2, EN1, ERBB3, FAM234B, FSTL3, FYN, GADD45A, GGT1, GPR107, GPX3, GRK6, GUF1, HERC6, HFE, HIGD1B, HNF4G, HNRNPL, HOMER2, HTATSF1,
IGHA1, IL13RA1, IL22RA1, ITGA2B, ITGB5, KIF18B, KLHL35, LETM1, LFNG, LHFPL6, LILRB3, LOC220594, MAP3K4, MBNL1, MIS18A, MLNR, MMP1, MPC2, MPIG6B, NABP1, NEU2, NOP10, NPTN, NPY, NQO2,
NR0B1, NR0B2, NRXN2, PDS5A, PLSCR2, PLSCR3, PLXDC1, PNP, POU5F1P4, PPFIBP2, PPP6R1, PRCP, PRPSAP2, PTPRO, RAB2A, RAB3GAP2, REG1CP, SLC17A7, SLC29A1, SPEN, ST8SIA3, TAF1A, TAOK2, TCP10L3, TLCD3A,
TRIM13, UBTD1, UTP14A, VCAM1, VGLL4

Down-regulated or lower (152):
HEPH, DHDDS, DSP, PPP1R13B, GNB1, FUBP1, CCL5, CENPC, CCDC25, HIKESHI, LBR, BID, ACYP2, TRIB1, LAMB4, AIMP2, APPBP2, EML3, CLN3, CDHR1, FGA, HLTF, NOX1, CDX4, PIGB,
CACYBP, ABCF3, PMAIP1, ERLIN1, EVA1B, BAIAP3, CHRNA4, ARL4C, CAPZB, LST1, CCDC88A, DHRS7B, CD86, HLF, CRYZ, POP4, ANKRD12, CD63, ADM, DNAJC4, PPAT, TMEM258, TLK1, AMZ2, CLDN18,
MAP4K4, APBB2, ARHGAP25, ABI2, IDUA, GPRASP3, SCAND1, KCND3, TMA16, CROCCP3, BCAT2, RPAP1, PMM2, CD8B, B4GALT3, MAP2K4, COBLL1, ERGIC3, BTBD7, IL12A, ATP5PD, COIL, EP300, ADCK2, USP14,
ADRB2, RAB27A, ELK4, BLCAP, ELP5, CRB1, DCSTAMP, ARMH3, ANXA2P2, ATP9A, EYA2, UBE2J1, CBLB, GNG5, GABRR2, ASCL1, MTCL1, MYO1F, AASDHPPT, NELFB, STAT5B, KNG1, ZNF365, CALR, CEP135,
DECR2, TNFRSF21, CD81, ATP6V1D, CABIN1, HADHA, ESS2, ARHGAP12, BECN1, TMEM243, NOC2L, HEBP1, WDTC1, GYS1, BIN1, BCLAF1, RAC2, FCMR, JMJD6, ANK1, ALDOB, ACVR1, IARS2, CLTCL1, CCDC81,
CYP1A1, CASKIN2, AKT3, CHD3, AKAP13, BGN, EMX1, DIAPH1, CRYBB1, BTF3, FDFT1, ZNF148, COX7A2, CRISP3, DBP, JPT2, CALHM2, TMCO1, DCK, RNMT, APOB, EHMT1, BTC, GPR85, B3GALT1,
RBM15B, GLOD4
